# Pemigatinib_NCI-H1573

Organism: Homo sapiens
Source: Harmonizome dataset Tahoe Therapeutics Tahoe 100M Perturbation Atlas
Set type: drug perturbation
Association: gene-drug perturbation associations by differential expression of gene following drug perturbation
Measurement: gene expression by RNA-seq

Pemigatinib perturbation in NCI-H1573 cell line (Tahoe Therapeutics)

Increased expression (100):
- SLTM (SAFB like transcription modulator)
- TXNRD1 (thioredoxin reductase 1)
- ERO1A (endoplasmic reticulum oxidoreductase 1 alpha)
- SLC7A11 (solute carrier family 7 member 11)
- MYOF (myoferlin)
- SPAG9 (sperm associated antigen 9)
- SEMA3C (semaphorin 3C)
- GSK3B (glycogen synthase kinase 3 beta)
- FHIP1A (FHF complex subunit HOOK interacting protein 1A)
- TRIO (trio Rho guanine nucleotide exchange factor)
- KYNU (kynureninase)
- CPEB2 (cytoplasmic polyadenylation element binding protein 2)
- GRAMD1B (GRAM domain containing 1B)
- RNF213 (ring finger protein 213)
- SOD2 (superoxide dismutase 2)
- RUNX1 (RUNX family transcription factor 1)
- NR3C1 (nuclear receptor subfamily 3 group C member 1)
- HUWE1 (HECT, UBA and WWE domain containing E3 ubiquitin protein ligase 1)
- GCLC (glutamate-cysteine ligase catalytic subunit)
- RAB7A (RAB7A, member RAS oncogene family)
- DTNA (dystrobrevin alpha)
- ADAM9 (ADAM metallopeptidase domain 9)
- PTGS2 (prostaglandin-endoperoxide synthase 2)
- HSP90AA1 (heat shock protein 90 alpha family class A member 1)
- NFKB1 (nuclear factor kappa B subunit 1)
- LRP1B (LDL receptor related protein 1B)
- GBE1 (1,4-alpha-glucan branching enzyme 1)
- USP9X (ubiquitin specific peptidase 9 X-linked)
- LMO7 (LIM domain 7)
- TES (testin LIM domain protein)
- EIF2AK2 (eukaryotic translation initiation factor 2 alpha kinase 2)
- LOC112694756 (uncharaterized LOC112694756)
- USP53 (ubiquitin specific peptidase 53)
- NABP1 (nucleic acid binding protein 1)
- FZR1 (fizzy and cell division cycle 20 related 1)
- VOPP1 (VOPP1 WW domain binding protein)
- CCNL1 (cyclin L1)
- ABTB2 (ankyrin repeat and BTB domain containing 2)
- MACC1 (MET transcriptional regulator MACC1)
- NR4A3 (nuclear receptor subfamily 4 group A member 3)
- NAMPT (nicotinamide phosphoribosyltransferase)
- NSUN6 (NOP2/Sun RNA methyltransferase 6)
- CXCL8 (C-X-C motif chemokine ligand 8)
- JAK1 (Janus kinase 1)
- ZNF292 (zinc finger protein 292)
- RALGAPA2 (Ral GTPase activating protein catalytic subunit alpha 2)
- PPFIA1 (PPFI scaffold protein A1)
- CD55 (CD55 molecule (Cromer blood group))
- ABL2 (ABL proto-oncogene 2, non-receptor tyrosine kinase)
- CES1 (carboxylesterase 1)
- LRP12 (LDL receptor related protein 12)
- ELL2 (elongation factor for RNA polymerase II 2)
- EXT1 (exostosin glycosyltransferase 1)
- CCSER1 (coiled-coil serine rich protein 1)
- HNRNPC (heterogeneous nuclear ribonucleoprotein C)
- ELOVL7 (ELOVL fatty acid elongase 7)
- RFFL (ring finger and FYVE like domain containing E3 ubiquitin protein ligase)
- ABLIM1 (actin binding LIM protein 1)
- ABCC2 (ATP binding cassette subfamily C member 2)
- NRIP1 (nuclear receptor interacting protein 1)
- GPC6 (glypican 6)
- ZNF638 (zinc finger protein 638)
- OSMR (oncostatin M receptor)
- ARIH1 (ariadne RBR E3 ubiquitin protein ligase 1)
- DYRK1A (dual specificity tyrosine phosphorylation regulated kinase 1A)
- TSC22D2 (TSC22 domain family member 2)
- VPS13B (vacuolar protein sorting 13 homolog B)
- TNFAIP8 (TNF alpha induced protein 8)
- RAB10 (RAB10, member RAS oncogene family)
- ROBO1 (roundabout guidance receptor 1)
- SMAD3 (SMAD family member 3)
- RABGEF1 (RAB guanine nucleotide exchange factor 1)
- GULP1 (GULP PTB domain containing engulfment adaptor 1)
- SMYD3 (SET and MYND domain containing 3)
- ABI1 (abl interactor 1)
- LANCL2 (LanC like glutathione S-transferase 2)
- BCAR3 (BCAR3 adaptor protein, NSP family member)
- PSMD1 (proteasome 26S subunit, non-ATPase 1)
- KANSL1 (KAT8 regulatory NSL complex subunit 1)
- DSCAM (DS cell adhesion molecule)
- INO80 (INO80 complex ATPase subunit)
- DYNC1H1 (dynein cytoplasmic 1 heavy chain 1)
- OXSR1 (oxidative stress responsive kinase 1)
- ARB2A (ARB2 cotranscriptional regulator A)
- LGALS12 (galectin 12)
- ARRDC3 (arrestin domain containing 3)
- ZFAND6 (zinc finger AN1-type containing 6)
- SAMD4A (sterile alpha motif domain containing 4A)
- KIAA1217 (KIAA1217)
- LCOR (ligand dependent nuclear receptor corepressor)
- HNRNPU (heterogeneous nuclear ribonucleoprotein U)
- PSME4 (proteasome activator subunit 4)
- ITSN2 (intersectin 2)
- VCL (vinculin)
- PDZD8 (PDZ domain containing 8)
- NEDD4L (NEDD4 like E3 ubiquitin protein ligase)
- PPP2R2A (protein phosphatase 2 regulatory subunit Balpha)
- SON (SON DNA and RNA binding protein)
- MAST4 (microtubule associated serine/threonine kinase family member 4)
- ACBD6 (acyl-CoA binding domain containing 6)

Decreased expression (100):
- TMSB10 (thymosin beta 10)
- ACTG1 (actin gamma 1)
- MT2A (metallothionein 2A)
- HSP90B1 (heat shock protein 90 beta family member 1)
- STC1 (stanniocalcin 1)
- TPT1 (tumor protein, translationally-controlled 1)
- NDRG1 (N-myc downstream regulated 1)
- CAV1 (caveolin 1)
- RPL35A (ribosomal protein L35a)
- PITPNC1 (phosphatidylinositol transfer protein cytoplasmic 1)
- PTPRM (protein tyrosine phosphatase receptor type M)
- PDE4D (phosphodiesterase 4D)
- RPS3 (ribosomal protein S3)
- KRT18 (keratin 18)
- RPL37A (ribosomal protein L37a)
- S100P (S100 calcium binding protein P)
- S100A10 (S100 calcium binding protein A10)
- PTMA (prothymosin alpha)
- RPS12 (ribosomal protein S12)
- THSD4 (thrombospondin type 1 domain containing 4)
- EGR1 (early growth response 1)
- RPLP1 (ribosomal protein lateral stalk subunit P1)
- MYL12A (myosin light chain 12A)
- CEACAM5 (CEA cell adhesion molecule 5)
- RPS24 (ribosomal protein S24)
- ASPH (aspartate beta-hydroxylase)
- ZBTB20 (zinc finger and BTB domain containing 20)
- CAV2 (caveolin 2)
- HMGA1 (high mobility group AT-hook 1)
- RPL31 (ribosomal protein L31)
- TPM4 (tropomyosin 4)
- S100A6 (S100 calcium binding protein A6)
- RPL34 (ribosomal protein L34)
- FTL (ferritin light chain)
- RPS25 (ribosomal protein S25)
- RPS6 (ribosomal protein S6)
- GNAS (GNAS complex locus)
- SEC61G (SEC61 translocon subunit gamma)
- AGR2 (anterior gradient 2, protein disulphide isomerase family member)
- RPL37 (ribosomal protein L37)
- CPE (carboxypeptidase E)
- PKM (pyruvate kinase M1/2)
- CST3 (cystatin C)
- RPS8 (ribosomal protein S8)
- MKI67 (marker of proliferation Ki-67)
- HSPA5 (heat shock protein family A (Hsp70) member 5)
- ACSL3 (acyl-CoA synthetase long chain family member 3)
- RPS27A (ribosomal protein S27a)
- CUX1 (cut like homeobox 1)
- RPS27 (ribosomal protein S27)
- SLC25A37 (solute carrier family 25 member 37)
- SHANK2 (SH3 and multiple ankyrin repeat domains 2)
- GAPDH (glyceraldehyde-3-phosphate dehydrogenase)
- RPL12 (ribosomal protein L12)
- S100A11 (S100 calcium binding protein A11)
- CEMIP (cell migration inducing hyaluronidase 1)
- CAP1 (cyclase associated actin cytoskeleton regulatory protein 1)
- RPL11 (ribosomal protein L11)
- MCL1 (MCL1 apoptosis regulator, BCL2 family member)
- FOXP1 (forkhead box P1)
- MAML3 (mastermind like transcriptional coactivator 3)
- RPL38 (ribosomal protein L38)
- ABCC3 (ATP binding cassette subfamily C member 3)
- KRT8 (keratin 8)
- RPS29 (ribosomal protein S29)
- CEACAM6 (CEA cell adhesion molecule 6)
- ELF2 (E74 like ETS transcription factor 2)
- TNS3 (tensin 3)
- KRT7 (keratin 7)
- CALM1 (calmodulin 1)
- IGFBP5 (insulin like growth factor binding protein 5)
- RPLP0 (ribosomal protein lateral stalk subunit P0)
- SLC25A5 (solute carrier family 25 member 5)
- SMIM14 (small integral membrane protein 14)
- RPS13 (ribosomal protein S13)
- CP (ceruloplasmin)
- PYGL (glycogen phosphorylase L)
- KPNB1 (karyopherin subunit beta 1)
- RNF149 (ring finger protein 149)
- RPL19 (ribosomal protein L19)
- PSD3 (pleckstrin and Sec7 domain containing 3)
- DOCK4 (dedicator of cytokinesis 4)
- RPL9 (ribosomal protein L9)
- ACTN1 (actinin alpha 1)
- AKAP9 (A-kinase anchoring protein 9)
- RPS17 (ribosomal protein S17)
- IFI6 (interferon alpha inducible protein 6)
- RPL23 (ribosomal protein L23)
- PPIB (peptidylprolyl isomerase B)
- RPS15 (ribosomal protein S15)
- SERPINE2 (serpin family E member 2)
- EIF1 (eukaryotic translation initiation factor 1)
- PACS1 (phosphofurin acidic cluster sorting protein 1)
- TANC2 (tetratricopeptide repeat, ankyrin repeat and coiled-coil containing 2)
- NTSR1 (neurotensin receptor 1)
- FBXO11 (F-box protein 11)
- CD99 (CD99 molecule (Xg blood group))
- CDCP1 (CUB domain containing protein 1)
- CATSPERB (catsper channel auxiliary subunit beta)
- SPIRE1 (spire type actin nucleation factor 1)
